Organism: Homo sapiens
Source: Harmonizome dataset Carcinogenome Chemical Perturbation Carcinogenicity Signatures
Set type: small molecule perturbation
Association: gene-small molecule perturbation associations by differential expression of gene following small molecule perturbation
Measurement: gene expression by L1000 assay

Increased expression (269):
CIAO3, AGR2, E2F2, ADGRE5, IKBKE, CNPY3, WIF1, TGFBR2, MMP25, TBX2, ANTKMT, PCMTD2, PCYT2, IBSP, ABCB6, CERK, BAX, TNFRSF10D, POU3F4, UTRN, PHEX, CRELD1, TXNL4B, LUC7L, GBX2,
RAB40C, LMTK2, ARHGEF26, TIMM22, MSLN, FAM90A1, DLX6, SLC26A4, LMF1, RAG2, ADRB1, DLK2, PIWIL1, KMT2D, TEX28, MYH13, TSHR, FBXO24, SCN7A, SH2D3C, OXT, RGS9BP, SLC5A2, OR51E2, PLA2G3,
PSPN, TLR8, ALX4, SSTR5, DAPK2, SLC12A3, H1-1, LOC114841035, ZNF460, OR10C1, DGKE, HSPG2, NPHS2, LALBA, MEP1A, P2RX3, MCPH1, NR1H3, ST7L, PDE8B, CMPK1, ACSL5, NLRP1, CBARP, TAAR5,
MEN1, PRSS21, SLAMF1, MSMB, NAALADL1, APOC3, CXCR6, MAB21L2, BTG4, SPATA31C1, OPRL1, PGAP6, NME3, DMTF1, LOC100652777, IRS4, NHERF2, S1PR4, PLA2G4C, SP140, ZXDB, PLA2G2E, CCDC70, EFNA4, CRYBA4,
MAGEA9B, PGP, VAMP5, CYP4F12, FGF22, ANGPT4, KREMEN2, ART3, B4GALT7, PLA2G2F, RAG1, FSTL4, KCNQ4, GLP2R, GFRA4, ALDH1A1, CAPN11, GPR68, PIK3IP1, GRIA1, TFDP3, CYP2F1, TMEM243, DDX10, TLX2,
PCDHGA11, PKD2L2, STAG3, CSTPP1, MTRF1L, FOXO1, KSR1, ZNF324B, EIF2D, HTR5A, AMELX, UBFD1, GPR50, ATP1B4, DOCK9, TEDC2, ZNF580, GJA9, CERS4, NR2C2, RORC, KLF1, NPBWR2, BET1L, TTC22,
SLC6A5, TAB1, HIRA, SDR39U1, CBX2, ITGA9, LPL, EFNA1, IFNA1, PTCRA, DOT1L, ZNF407, HOXA4, LATS1, ZXDA, ZBTB17, RBBP9, MLLT1, TG, SPATA31A3, XRCC3, HPS4, TRPV4, PTPRJ, DNAI2,
EMC3, CNN3, HSPB7, CSPG4, NEUROG2, GUCA1B, BGLAP, TMEM43, CPLANE2, PTTG2, LILRA1, MYBPC3, GAA, SYT17, DLX4, APOH, IPO8, XPNPEP2, RAB11FIP3, CETP, BICDL1, ONECUT2, HES2, HMHB1, CASKIN2,
LY9, APOB, EFEMP1, FKBP5, ZSCAN2, CAVIN2, TNFSF18, ZNF442, APOL3, PTGIR, CLIC5, FOXL1, JMJD4, TRAIP, SSUH2, MAGEC1, ZNF821, NRL, SEC14L1, HIPK1, SLC68A1, SSX3, HYAL4, SLC25A1, CTLA4,
TEX13B, CEACAM4, ERBIN, BMP3, ADH7, BMP8A, OSGEP, COMP, AOC3, FMO5, ACOXL, LOC124903372, MAPK4, PEX6, IMPG2, IL4, POU4F3, SOAT2, ALDH5A1, KLK15, FAM120C, MTA2, FSHR, FZD8, SOX18,
LMX1B, SAMD4B, BCAS4, HSD3B1, TSSK2, EPB41, TGFB1I1, TEX13A, TEF, TTC21B, TAF7L, PACS1, IL15RA, BIRC7, ZNF688, HEY2, HNF1A, NRDE2, NALF2

Decreased expression (70):
MSN, PRPF4, WASHC5, PFN1, RNF167, PGAM4, TXNDC9, XPNPEP1, NUSAP1, CD81, HACD3, HMG20B, GOLT1A, MFAP1, TUBA4A, PRKACB, POLE3, JPT1, RNF139, BSPRY, VANGL1, SCG5, CIAPIN1, RTF1, GOLGA8N,
CAP1, TBC1D12, TMEM127, LIPT1, PSMD5, RAB11FIP5, LCMT2, PDCL3, NKAPD1, PSTPIP2, POLR2D, POGLUT2, AP3S1, WDR37, TIPARP, SERPINB2, LSM2, CORO1A, ABITRAM, TMEM176A, DIABLO, MFF, LMAN2L, EIF5B, PPP2R3C,
FASN, TMEM176B, HDHD3, FNBP1, HMGB3, CTSV, RAB5B, MAP2K1, SLC25A32, TRIM66, NDUFV1, STK26, DNMT3B, FTO, ATP6V1G1, RNF4, FOSB, DAZAP1, IFITM1, ALAD

Gene list: CRCGN015_MCF10A.WT.HP_24H:H08
4-aminostilbene 33.46 um perturbation at 24 h in MCF10A.WT.HP (Carcinogenome)
